# CPC013 MCF7 24H-BRD-K63350243-10.0

Organism: Homo sapiens
Source: Enrichr library LINCS L1000 Chem Pert
Set type: genes differentially expressed after treatment with a drug or compound
Resource: https://clue.io/

Up-regulated or higher (24):
- ACTL7A (actin like 7A)
- ADH5 (alcohol dehydrogenase 5 (class III), chi polypeptide)
- ALDH9A1 (aldehyde dehydrogenase 9 family member A1)
- ALDOA (aldolase, fructose-bisphosphate A)
- AMDHD2 (amidohydrolase domain containing 2)
- AOX1 (aldehyde oxidase 1)
- CAMK2B (calcium/calmodulin dependent protein kinase II beta)
- CLEC1B (C-type lectin domain family 1 member B)
- CLEC2B (C-type lectin domain family 2 member B)
- EI24 (EI24 autophagy associated transmembrane protein)
- ETV2 (ETS variant transcription factor 2)
- HSPA1L (heat shock protein family A (Hsp70) member 1 like)
- IL21R (interleukin 21 receptor)
- INTS9 (integrator complex subunit 9)
- ITGA5 (integrin subunit alpha 5)
- MRPL15 (mitochondrial ribosomal protein L15)
- NR0B1 (nuclear receptor subfamily 0 group B member 1)
- NR0B2 (nuclear receptor subfamily 0 group B member 2)
- ODR4 (odr-4 GPCR localization factor homolog)
- P4HA2 (prolyl 4-hydroxylase subunit alpha 2)
- PNP (purine nucleoside phosphorylase)
- SRCAP (Snf2 related CREBBP activator protein)
- TM4SF1 (transmembrane 4 L six family member 1)
- USP14 (ubiquitin specific peptidase 14)

Down-regulated or lower (37):
ACTB AMD1 AMH ARHGAP35 ARL1 ATP6V0A1 ATP6V1D BCAT1 BCKDK BCL10 CD7 CD86 CDK16 CES3 CNTLN COA1 CROCC CYP2D6 DAXX DCAKD DEGS1 DUSP3 FERMT2 FOLH1 GABRG2
GFI1B H2BC5 KHDC4 LAGE3 LSR MYL9 PSME2 RETREG2 STAT5B TIMM17B ZC2HC1C ZNF586
